Organism: Homo sapiens
Source: Harmonizome dataset Tahoe Therapeutics Tahoe 100M Perturbation Atlas
Set type: drug perturbation
Association: gene-drug perturbation associations by differential expression of gene following drug perturbation
Measurement: gene expression by RNA-seq

Increased expression (100):
HSPA5, SLC12A2, CD55, LMO7, MYO1E, EXT1, VCL, FAT1, SPTBN1, AHNAK, EPS8, KLF5, GMDS, MBNL1, H1-0, PTPRK, PPP3CA, POF1B, ATP2B1, SLC7A11, LGR4, SVIL, AFF1, GAREM1, PDLIM5,
ANXA1, ECT2, MYO5B, GDF15, MED13, SIPA1L2, TNFRSF21, FHIT, NAB1, ONECUT3, ARHGAP42, SMAD2, FTH1, USP53, PDE10A, STT3B, CTBP2, PARD3B, CEMIP, SLC38A2, LURAP1L, GULP1, C3orf52, CRIM1, OSBPL10,
ARF1, EPHA4, SERINC5, FOXP1, MAML3, KDM3A, SAMD5, ETV6, DYRK1A, MARCHF3, DUSP16, PRG2, SLC7A1, NEDD4L, TAF1D, ZSWIM6, RIGI, TRPS1, TGFBR3, SLC5A3, NEBL, MUC13, SLCO1B3-SLCO1B7, LGR5, RORA,
SQSTM1, AKAP13, HDLBP, USP9X, PDZD8, ERRFI1, CD44, ABLIM1, IMMP2L, LAMA4, NCOA7, HIVEP2, KLF6, ATF3, EGFR, PITPNC1, APP, IARS1, FUS, LPP, IGF1R, HNRNPAB, PLCB1, HBP1, MARCHF6

Decreased expression (100):
- MUC6 (mucin 6, oligomeric mucus/gel-forming (gene/pseudogene))
- PTMA (prothymosin alpha)
- RPS6 (ribosomal protein S6)
- NDRG1 (N-myc downstream regulated 1)
- MUC5AC (mucin 5AC, oligomeric mucus/gel-forming)
- TNS4 (tensin 4)
- TMSB10 (thymosin beta 10)
- P4HA1 (prolyl 4-hydroxylase subunit alpha 1)
- GOLGA4 (golgin A4)
- NPSR1 (neuropeptide S receptor 1)
- RPS12 (ribosomal protein S12)
- RPS2 (ribosomal protein S2)
- RPL37A (ribosomal protein L37a)
- GPRC5A (G protein-coupled receptor class C group 5 member A)
- VEGFA (vascular endothelial growth factor A)
- RPS8 (ribosomal protein S8)
- RPL9 (ribosomal protein L9)
- FLNB (filamin B)
- CALB1 (calbindin 1)
- PABPC1 (poly(A) binding protein cytoplasmic 1)
- ESYT2 (extended synaptotagmin 2)
- GCC2 (GRIP and coiled-coil domain containing 2)
- FTL (ferritin light chain)
- TPM4 (tropomyosin 4)
- PHLDA1 (pleckstrin homology like domain family A member 1)
- AKAP9 (A-kinase anchoring protein 9)
- POTEF (POTE ankyrin domain family member F)
- PKM (pyruvate kinase M1/2)
- SRRM2 (serine/arginine repetitive matrix 2)
- AREG (amphiregulin)
- S100A6 (S100 calcium binding protein A6)
- RPL35A (ribosomal protein L35a)
- KTN1 (kinectin 1)
- RPS19 (ribosomal protein S19)
- RPS23 (ribosomal protein S23)
- RPS13 (ribosomal protein S13)
- UBA6 (ubiquitin like modifier activating enzyme 6)
- RPS29 (ribosomal protein S29)
- PPARG (peroxisome proliferator activated receptor gamma)
- RPS3 (ribosomal protein S3)
- ITGB4 (integrin subunit beta 4)
- PTEN (phosphatase and tensin homolog)
- FOSL1 (FOS like 1, AP-1 transcription factor subunit)
- MT2A (metallothionein 2A)
- NCOR1 (nuclear receptor corepressor 1)
- KRT19 (keratin 19)
- FERMT1 (FERM domain containing kindlin 1)
- RPL26 (ribosomal protein L26)
- ATP1B1 (ATPase Na+/K+ transporting subunit beta 1)
- RPL31 (ribosomal protein L31)
- FAM13A (family with sequence similarity 13 member A)
- NKTR (natural killer cell triggering receptor)
- ABHD2 (abhydrolase domain containing 2, acylglycerol lipase)
- P4HB (prolyl 4-hydroxylase subunit beta)
- SETD5 (SET domain containing 5)
- TMF1 (TATA element modulatory factor 1)
- PRRC2C (proline rich coiled-coil 2C)
- KLF3 (KLF transcription factor 3)
- RPL5 (ribosomal protein L5)
- B2M (beta-2-microglobulin)
- RPLP2 (ribosomal protein lateral stalk subunit P2)
- KIF5B (kinesin family member 5B)
- ZNF292 (zinc finger protein 292)
- KMT2E (lysine methyltransferase 2E (inactive))
- RPL36 (ribosomal protein L36)
- KRT18 (keratin 18)
- PDIA3 (protein disulfide isomerase family A member 3)
- LDHA (lactate dehydrogenase A)
- PLAUR (plasminogen activator, urokinase receptor)
- RBPJ (recombination signal binding protein for immunoglobulin kappa J region)
- KDM7A (lysine demethylase 7A)
- PPIG (peptidylprolyl isomerase G)
- UQCRB (ubiquinol-cytochrome c reductase binding protein)
- RPL21 (ribosomal protein L21)
- TFF1 (trefoil factor 1)
- RPS17 (ribosomal protein S17)
- TPT1 (tumor protein, translationally-controlled 1)
- RPL7 (ribosomal protein L7)
- SRSF11 (serine and arginine rich splicing factor 11)
- MON2 (MON2 regulator of endosome-to-Golgi trafficking)
- BIRC6 (baculoviral IAP repeat containing 6)
- RPS27 (ribosomal protein S27)
- RPS25 (ribosomal protein S25)
- SBF2 (SET binding factor 2)
- MUC17 (mucin 17, cell surface associated)
- HMGA1 (high mobility group AT-hook 1)
- ANXA2 (annexin A2)
- RAB6A (RAB6A, member RAS oncogene family)
- TFF3 (trefoil factor 3)
- SLC35A3 (solute carrier family 35 member A3)
- RPL7A (ribosomal protein L7a)
- DNM2 (dynamin 2)
- RPS14 (ribosomal protein S14)
- HSP90AA1 (heat shock protein 90 alpha family class A member 1)
- TAX1BP1 (Tax1 binding protein 1)
- MUC5B (mucin 5B, oligomeric mucus/gel-forming)
- GBE1 (1,4-alpha-glucan branching enzyme 1)
- SCFD1 (sec1 family domain containing 1)
- PRSS3 (serine protease 3)
- SERPINB1 (serpin family B member 1)

Set: Demeclocycline_LS 180
Demeclocycline perturbation in LS 180 cell line (Tahoe Therapeutics)
